# Cdkn1b KO mouse GSE9161 sample 2179

Organism: Mus musculus
Source: Enrichr library Gene Perturbations from GEO
Set type: genes differentially expressed after knockdown, knockout, mutation or overexpression of the named gene
Resource: http://www.ncbi.nlm.nih.gov/geo/

Up-regulated or higher (406):
2010300F17Rik, 2200002D01Rik, 4930486L24Rik, Aarsd1, Abcg2, Ackr3, Acta1, Actg2, Actn3, Acy3, Adamts5, Adamtsl5, AI413582, AI464131, AI464196, Akap5, Alcam, Aldh1a1, Aldh1a7, Ankrd1, Aplp1, Arf2, Arhgap44, Arhgap6, Arhgdib,
Arhgdig, Arxes1, Arxes2, Asb4, Asb5, Bnc1, Atosb, Atp6v0e, Atp6v0e2, Atp6v1f, B130021B11Rik, B4galt4, BC022687, Bdh1, Bex1, Bmerb1, Bmpr1b, Bpgm, C1qtnf3, C3, C3ar1, Cacna1g, Camk1, Ccdc107, Ccdc68,
Ccl17, Ccnd2, Cd248, Cd34, Cd55, Cd59a, Cdh6, Cdk6, Cdo1, Cdsn, Cemip, Chrd, Chrnb1, Ckb, Cnn1, Coa3, Cobl, Col4a1, Col4a2, Col4a3, Col4a4, Col8a1, Cpa6, Cpxm1, Crct1,
Crip1, Crispld2, Crmp1, Cryab, Csf3, Csrp1, Cthrc1, Ctla2a, Ctla2b, Ctnnd2, Ctsz, Ctxn1, Cyb561, Cyba, Cyp4f16, D030029J20Rik, Ddx4, Dgkg, Dhrs3, Dmpk, Dnaaf4, Dner, Dsp, Dusp1, Dusp4,
Dync1i1, Dynlrb1, Dysf, Ecscr, Efhd1, Ehd3, Ehhadh, Enpp5, Epas1, Nbl1, Ephx2, Etv5, Fam110c, Fam117a, Fam20a, Fhit, Fibin, Flnc, Flrt2, Foxs1, Fscn1, Fxyd5, Gabarapl1, Gabra4, Gabrb1,
Gal3st2, Galnt18, Galnt2, Gap43, Gask1b, Gca, Rgs16, Gipc1, Gjb4, Gm10221, Gm2a, Gm6402, Gmpr, Gpc4, Gpm6a, Gpr39, Gprc5a, Gpx3, Grina, Grk4, Gstm2, Gvin1, Gzmd, Gzme, H2-DMb1,
H2ac18, H2ac19, H2ac23, H2bc13, H2bc4, H3c14, H3c15, H60a, Hbegf, Hck, Hecw1, Higd2a, Hmcn1, Hsbp1l1, Hspa2, Hspb1, Ica1l, Igfbp2, Igfbp7, Il11, Il18, Il6, Irag1, Itga5, Itga8,
Itgbl1, Ivl, Jam2, Jph2, Kcnab1, Kctd12b, Kif1a, Klf2, Klhl13, Klhl30, Krt20, Krt7, Lancl3, Lbh, Lcn2, Lgals9, Lims2, Llgl2, Lmcd1, Lmod1, Loxl2, Lpin3, Lrp11, Lurap1l, Fez1,
Macc1, Maff, Mamdc2, Manba, Maob, Mapk13, Mcam, Mcpt8, Meg3, Megf10, Mfap3l, Mfap5, Mgll, Mgp, Mims2, Mirg, Mlf2, Mmp13, Mmp23, Mogat2, Mr1, Ms4a2, Msln, Msrb1, Msrb2,
Myct1, Myom1, Myrf, Nat8l, Ndrg4, Neb, Ngf, Nkain4, Nnat, Nnmt, Nod1, Nppb, Nr4a1, Ntf5, Nudt8, Nupr1, Ociad2, Olfm2, Olr1, P2ry10b, P2ry14, P2ry6, P3h1, P3h4, P4ha1,
Pamr1, Papss2, Paqr8, Parm1, Pbxip1, Pcsk6, Pcsk9, Pde4dip, Pdgfd, Pdgfrl, Pdlim2, Pfn1, Pla1a, Plac8, Plcl1, Plcxd2, Pld3, Plpp7, Plscr2, Pmp2, Ppm1j, Ppp1r14a, Ppp2r5b, Prelp, Prg4,
Prickle2, Prkar1b, Prkg1, Prnp, Procr, Prr5, Prss12, Prss35, Cap1, Prxl2b, Psmb2, Pstpip1, Ptgs1, Ptgs2, Ptk7, Ptprb, Ptprn, Ptprz1, Tns1, Rab3ip, Rabac1, Ramp3, Rasgrp3, Rasl11b, Rasl12,
Rassf5, Rbp1, Rcan2, Rcn3, Rgs5, Rnf128, Rpl36, Rplp1, Rtl8c, Rtn2, Rusc2, S100a1, S100a11, Saa3, Sap18b, Sat1, Scamp5, Scel, Scn3b, Scrn1, Sdsl, Sec16b, Sec61g, Selenok, Selenom,
Selp, Sema3c, Sema4f, Serpinb6b, Serpinb9b, Serpine1, Serpinf1, Serping1, Spp1, Siglecg, Sigmar1, Slc16a7, Slc1a6, Slc22a23, Slc2a13, Slc39a8, Slc7a3, Slco1a5, Slit2, Smim11, Smoc1, Smpd3, Smpdl3a, Snca, Sod3,
Spr, Spred3, Sqstm1, Srpx2, Stap2, Stmn2, STRA13, Tagln, Tcaf2, Tceal3, Tcn2, Tdrp, Tek, Tent5b, Tes, Tfpi, Tgfb2, Tgfb3, Thbd, Thbs1, Thy1, Timp3, Tinagl1, Tll1, Tm7sf2,
Tmcc3, Tmem141, Tmem151a, Tmem37, Tmem40, Tmem45a, Tmsb15l, Tnc, Tnfrsf21, Tnfrsf22, Tnmd, Tnni1, Tppp, Trim16, Trp53inp2, Trpv2, Tspan12, Tspan17, Tspan2, Tubb2a-ps2, Uchl1, Uggt2, Upk1b, Upk3b, Vat1l,
Vip, Wif1, Ydjc, Ypel2, Zdhhc14, Zscan18

Down-regulated or lower (194):
1110059E24Rik, 5830407P18Rik, 9430037O13Rik, AI450353, AIM1, Angpt1, Ankrd49, Anp32e, Apobec1, Arrdc3, Asf1b, Atad5, Rad54l, B330016D10Rik, BB182297, BC055324, BC080696, Bcl2l11, Bcl3, Cacna2d3, Ccnf, Ccp110, Cd109, Cdc6, Cdca5,
Cdk19, Cdt1, Cenpe, Cenpm, Cenpq, Cenps, Cenpw, Chaserr, Chek1, Chst1, Ckap2, Clhc1, Clmp, Cmss1, Ctcf, Ctdspl2, Cxcl1, Cxcl10, Cxcl15, Cxcl5, Ddias, Dek, Depdc1b, Dhfr, Dlx1,
Dnajc9, Dnmt1, Donson, Dscc1, Dtl, E2f2, E2f7, E2f8, E330022O07, Eda2r, Emb, Enpep, Eri1, Esco1, Esco2, Fbxo5, Fgf18, Fmnl2, Foxa1, Ftx, Gan, Gas1, Gclc, GM20249, Gm7536,
Gm9958, Gmnn, Gpsm2, H19, Haspin, Hat1, Haus3, Hdgfl3, Hells, Hirip3, Hmgb2, Hnrnph3, Hoxa2, Ifi204, Ifi211, Ifit1, Ifitm1, Rif1, Irgm2, Isoc1, Itih2, Knl1, Kntc1, Lbr, Lig1,
Lmnb1, LOC100503611, Lockd, Lrr1, Map3k1, Mboat1, Mcm10, Mcm2, Mcm4, Mcm5, Mcm7, Mcm8, Mdc1, Melk, Mir17hg, Mirlet7d, Mki67, Mme, Mms22l, Mpped2, Mybl2, Ncapd2, Ncapg, Ncapg2, Ncaph,
Ndc80, Neil3, Nemp1, Neurl1b, Nr2f1, Nsd2, Nup43, Oasl2, Olfml3, Parp12, Parp2, Paxip1, Pcdhb21, Pcdhb7, Pcif1, Pdp1, Phf11d, Plk4, Ccn3, Pola1, Pold1, Pole, Rbp4, Prim1, Prrx1,
Rad51ap1, Rad54b, Rbmx, Recql4, Rfc3, Rfc4, Rgcc, Rgs10, Rnaseh2b, Rtp4, Sap30, Scara3, Sfrp2, Sirt1, Slbp, Slf1, Smc2, Smc4, Socs3, Spc24, Stag3, Sulf2, Suv39h2, Syce2, Tdp2,
Tfap4, Timeless, Tmem178, Tmem39b, Tshz1, Ttk, Ube2t, Uhrf1, Usp1, Usp37, Vegfd, Wdhd1, Wnt4, Rad51, Zfp101, Zfp119a, Zfp367, Zfp472, Zic1

Study: GSE9161
